Organism: Homo sapiens
Source: KnockTF
Method: differential expression after knockdown or knockout of a transcription factor or cofactor; direction is not given

Most changed genes, in the source's order (500):
IFNK, ABCD2, LRP1B, MAGEA11, OPALIN, CCDC102B, IL9, PCSK1, CDC14C, H2BC1, SLITRK1, LOC100268168, MIR4313, CXCL13, GAL3ST2, CD19, HPD, NRG4, ABCG5, MYO18B, CDKN2A-AS1, AFAP1-AS1, HAND1, MS4A14, TRIM54,
LHCGR, DSG4, HPR, RNF39, GPR171, MSH4, FCN3, SMPX, SERPINB12, LOC145845, CFHR5, SORCS3, FXYD4, SNORD114-3, SUN3, PGAM2, ZBED2, PAGE4, NKAPP1, GCG, PDZD9, PNPLA1, SERPINB4, SEL1L2, POU1F1,
TH, CSN3, OR8G1, GUSBP1, RS1, SLC22A2, PRSS54, LOC388942, TREM2, PMCHL2, RD3, ZMAT4, TTLL2, ZSWIM4, PDCL2, CD207, ATP6V0A4, TMEM119, FLJ13224, CD160, COL23A1, CCNA1, UPK3B, RYR1, SERPINA3,
CCDC87, TREML1, TMEM200A, CRYGC, LOC100129935, DUSP15, HYMAI, GHRH, XIRP1, IL36R, TRHR, MYH6, RP1L1, LINC02880, ZCCHC13, SNX31, PRKAG3, ARSL, S100A3, SGIP1, SERPINF1, TGM1, LRIT1, PAMR1, DHX58,
NPY6RP, SPZ1, DAPL1, RBFOX3, TIE1, SLC22A11, LRRTM4, SRMS, MS4A5, PCK1, BTBD17, CA3, RHBG, LIF, MYH3, TTYH1, ADAMTS14, MYBPC3, SPG7, NR5A1, PTH2R, ESRRG, ANKLE1, MRPL45P2, UGT2B17,
MBL2, PLAT, FBXL22, LYZL1, DLX3, CCL7, GPR25, PHF11, CRIP3, LMOD2, H1-9P, OR1D2, RIBC2, TMEM26, SLAMF8, KRTAP4-4, C8B, LRRC4B, FGF8, GPR3, BTF3P11, ZNF154, ACY1, SPEM2, LGALS2,
PRSS50, NTRK1, SI, MYL2, CSRP3, P2RY13, TGFB1I1, ENPEP, SPACA1, PLIN1, IQCF2, SLC19A4P, CHCT1, C4orf17, CHRM5, SORCS2, ALDH3A1, CDKN2B, ANP32D, FCHO1, CYP2F1, RALYL, TMC1, STAB2, BANF2,
RRN3P2, UGT2B4, LOC646903, ZFP57, INSL5, PLPP7, RRN3P3, MGAM, LMTK3, ZNF80, SLC17A6, PAK6-AS1, LTF, CFAP276, GALR1, ARF1, HGFAC, RFX6, TMEM217, NLRC5, SHH, KCNJ10, TMEFF2, LIM2, KRT85,
NHERF2, SIGLEC11, CLEC1B, TRPC7, ZBBX, FMO6P, TTC16, KCNU1, GPIHBP1, NEK10, ITIH1, MEPE, LINC01551, NACAD, OR2H2, KEL, ADAM32, HYDIN, TECRL, CNIH2, TLX1, PNMT, ASGR2, EFHD1, GPR88,
DIRC1, FGF3, HEMGN, DRD1, DHRS7C, RNASE2CP, ID1, FCGR2A, C7, ATP10B, MYH1, DMRT1, PRM1, FGR, ZNF705G, INTS4P1, FAM187B, ANKRD1, DNAJB7, NPBWR2, SACK1C, DIRC3, HSD17B3, FGL2, GPR62,
PRDM14, PI16, CBY3, ANKRD2, NPHS1, DLGAP3, HCP5, ABCG8, PATL2, FABP2, CCDC190, CALR3, DSEL, DMRTC2, HSPB2, C16orf54, LINC02901, UPK2, SLC2A2, UBL4B, BEAN1, GIMAP7, TECTB, FZD7, ZIC3,
THBS4, HAPLN2, TGFBI, GABRA3, PKD1L1-AS1, TMEM88, LAIR2, PNLIPRP3, SPMIP5, KRT72, LAMA1, RAB9BP1, CFAP47, CYP24A1, STARD4, SOST, LILRB5, CUBN, SMCO1, B3GALT1, IRX1, UCN, FNDC1, CFAP161, SLC30A4,
SCN4A, SPINK13, S100G, REG4, SOX8, TNFSF9, C1QB, USP2, MYOT, LDHD, EYS, LINC01816, SH2D4B, C1QTNF2, CALCR, MAP1LC3C, SLC25A41, B4GALNT2, LINC01555, SPI1, CFAP299, MMP10, MYH15, TIMD4, ATAD3C,
RGS1, PRM3, TBC1D29P, DCHS2, CYP1B1, AZGP1P1, PSORS1C1, ART3, TYRP1, BMPER, PAK5, LY6G6E, SNX8, KLHL11, BTBD16, LUM, RETN, CDH20, SMTNL2, SPEF1, IRAG2, LOC648987, GARIN6, NOX3, GPR37,
ANGPTL6, AANAT, ERMN, TAS2R39, TULP1, IQCF5, MFSD6L, GKN2, GJA10, NRIP2, NEUROD4, HYAL6P, RAB43, PGLYRP3, MDGA2, LBP, KRT76, RPS6KL1, SALL4, ZNF750, FCGR1A, SLAMF7, VMO1, SLC14A1, AASS,
ANXA1, TESC, KRT16, TAS2R40, MDGA1, PRG2, FSCN2, LRRC10B, SFTA1P, GARIN5B, GP9, TMEM179, TMEM196, MIXL1, CER1, KCND2, CACNG3, HSD3B1, GSPT2, CASQ2, COL25A1, CREB3L1, HOXD11, OSM, ENAM,
ZNF296, GTSF1L, CRIP1, TAC3, SLC2A4, GNGT2, SFTA2, CYP2A13, NEUROG1, IGFBP4, KRTAP4-2, MTTP, TRIM58, PTPRCAP, DPP10, CX3CR1, IPO11, C22orf15, DPYS, ADGRF2P, CRNN, RGS9, SLC9A3, FGF9, KCNA3,
CC2D2B, PRODH2, DDC, SIGLEC5, IL19, KRT23, DDX43, LOC284661, MGC16025, PCDH12, ZBP1, LCN2, CRYGN, HTR5A, IL4R, OSGIN1, COXFA4L3, GPR87, TEDC1, KRTAP2-1, CETN1, VWF, MYT1L, ARG2, ADA2,
TRPA1, SLC24A2, C1orf220, GRIN3A, CABP5, LY86, OR2B2, ADCK5, ASPA, H1-1, NMUR1, MIR17HG, DIPK1C, LRFN5, ATP13A4, ZNF76, LOC285768, SNAI3, IP6K3, GRIK4, PCDHGB6, MN1, GPR31, INSRR, CORO7,
TSLP, KLKB1, UNC5D, CYP27A1, TWIST1, IRGM, NCAM2, COX6B2, CHRNB4, DEFB1, LBH, SPATA8, ANKRD45, TNFSF15, LHX1, GJC2, CD8B, SPIC, SLC45A2, UBASH3A, CREB3L3, TMEM130, B3GALT2, UGT2B15, CXCR4

Perturbed factor: SOX9 (DataSet_01_309)
